Gene list: Topotecan (hydrochloride)_SK-MEL-2
Species: Homo sapiens
Database: Harmonizome dataset Tahoe Therapeutics Tahoe 100M Perturbation Atlas
Description: Topotecan (hydrochloride) perturbation in SK-MEL-2 cell line (Tahoe Therapeutics)
Set type: drug perturbation
Association: gene-drug perturbation associations by differential expression of gene following drug perturbation
Measurement: gene expression by RNA-seq

Increased expression (100):
- FN1 (fibronectin 1)
- HSP90AB1 (heat shock protein 90 alpha family class B member 1)
- FNDC3B (fibronectin type III domain containing 3B)
- GBE1 (1,4-alpha-glucan branching enzyme 1)
- EEF2 (eukaryotic translation elongation factor 2)
- FMNL2 (formin like 2)
- CLIP4 (CAP-Gly domain containing linker protein family member 4)
- MSN (moesin)
- NAV2 (neuron navigator 2)
- XRCC6 (X-ray repair cross complementing 6)
- OGA (O-GlcNAcase)
- SETD5 (SET domain containing 5)
- NOTCH2 (notch receptor 2)
- SLC39A11 (solute carrier family 39 member 11)
- NFE2L1 (NFE2 like bZIP transcription factor 1)
- PRELID2 (PRELI domain containing 2)
- CTNNA1 (catenin alpha 1)
- SPAG9 (sperm associated antigen 9)
- NGLY1 (N-glycanase 1)
- RPL3 (ribosomal protein L3)
- MYH9 (myosin heavy chain 9)
- YWHAZ (tyrosine 3-monooxygenase/tryptophan 5-monooxygenase activation protein zeta)
- TPM3 (tropomyosin 3)
- SPTBN1 (spectrin beta, non-erythrocytic 1)
- NPM1 (nucleophosmin 1)
- HELZ (helicase with zinc finger)
- ADAM17 (ADAM metallopeptidase domain 17)
- CTTN (cortactin)
- HNRNPU (heterogeneous nuclear ribonucleoprotein U)
- SFTPA2 (surfactant protein A2)
- NAMPT (nicotinamide phosphoribosyltransferase)
- PRRC2C (proline rich coiled-coil 2C)
- CHD1 (chromodomain helicase DNA binding protein 1)
- HSPA9 (heat shock protein family A (Hsp70) member 9)
- KMT2E (lysine methyltransferase 2E (inactive))
- FLNB (filamin B)
- CCNL1 (cyclin L1)
- OGT (O-linked N-acetylglucosamine (GlcNAc) transferase)
- EGLN1 (egl-9 family hypoxia inducible factor 1)
- XPO1 (exportin 1)
- HIVEP2 (HIVEP zinc finger 2)
- SREBF2 (sterol regulatory element binding transcription factor 2)
- FLNA (filamin A)
- TAF15 (TATA-box binding protein associated factor 15)
- ANKRD11 (ankyrin repeat domain 11)
- P4HA1 (prolyl 4-hydroxylase subunit alpha 1)
- DDX17 (DEAD-box helicase 17)
- CXCL8 (C-X-C motif chemokine ligand 8)
- SMAD3 (SMAD family member 3)
- POM121 (POM121 transmembrane nucleoporin)
- YEATS2 (YEATS domain containing 2)
- PTPN12 (protein tyrosine phosphatase non-receptor type 12)
- ZFAND3 (zinc finger AN1-type containing 3)
- IGFN1 (immunoglobulin like and fibronectin type III domain containing 1)
- PTMA (prothymosin alpha)
- MCL1 (MCL1 apoptosis regulator, BCL2 family member)
- PTK2 (protein tyrosine kinase 2)
- UBA6 (ubiquitin like modifier activating enzyme 6)
- SMG1 (SMG1 nonsense mediated mRNA decay associated PI3K related kinase)
- GARS1 (glycyl-tRNA synthetase 1)
- MAP2K1 (mitogen-activated protein kinase kinase 1)
- RTN4 (reticulon 4)
- FAM13A (family with sequence similarity 13 member A)
- HSPA8 (heat shock protein family A (Hsp70) member 8)
- PPFIA1 (PPFI scaffold protein A1)
- YWHAG (tyrosine 3-monooxygenase/tryptophan 5-monooxygenase activation protein gamma)
- PALS2 (protein associated with LIN7 2, MAGUK p55 family member)
- HOOK2 (hook microtubule tethering protein 2)
- NBAS (NBAS subunit of NRZ tethering complex)
- CLINT1 (clathrin interactor 1)
- USP3 (ubiquitin specific peptidase 3)
- CEP250 (centrosomal protein 250)
- CALR (calreticulin)
- EIF4B (eukaryotic translation initiation factor 4B)
- PHF21A (PHD finger protein 21A)
- RNF145 (ring finger protein 145)
- PABPC1 (poly(A) binding protein cytoplasmic 1)
- AKAP12 (A-kinase anchoring protein 12)
- EIF4H (eukaryotic translation initiation factor 4H)
- FAM219A (family with sequence similarity 219 member A)
- CCNY (cyclin Y)
- SET (SET nuclear proto-oncogene)
- BTAF1 (B-TFIID TATA-box binding protein associated factor 1)
- ANXA5 (annexin A5)
- SREK1 (splicing regulatory glutamic acid and lysine rich protein 1)
- NCKAP1 (NCK associated protein 1)
- PTPRM (protein tyrosine phosphatase receptor type M)
- DNAJC5 (DnaJ heat shock protein family (Hsp40) member C5)
- CAMTA1 (calmodulin binding transcription activator 1)
- TRIM33 (tripartite motif containing 33)
- GOLGA4 (golgin A4)
- ZNF292 (zinc finger protein 292)
- ATP13A3 (ATPase 13A3)
- UBR4 (ubiquitin protein ligase E3 component n-recognin 4)
- B2M (beta-2-microglobulin)
- HSP90B1 (heat shock protein 90 beta family member 1)
- MAFF (MAF bZIP transcription factor F)
- GNAI3 (G protein subunit alpha i3)
- SYNCRIP (synaptotagmin binding cytoplasmic RNA interacting protein)
- EIF5 (eukaryotic translation initiation factor 5)

Decreased expression (100):
- IMMP2L (inner mitochondrial membrane peptidase subunit 2)
- FMN1 (formin 1)
- VIM (vimentin)
- GAPDH (glyceraldehyde-3-phosphate dehydrogenase)
- HSPA5 (heat shock protein family A (Hsp70) member 5)
- NLGN1 (neuroligin 1)
- PHLDA1 (pleckstrin homology like domain family A member 1)
- VDAC1 (voltage dependent anion channel 1)
- TMTC2 (transmembrane O-mannosyltransferase targeting cadherins 2)
- SERPINE2 (serpin family E member 2)
- CCND1 (cyclin D1)
- EHBP1 (EH domain binding protein 1)
- ZBTB20 (zinc finger and BTB domain containing 20)
- FTL (ferritin light chain)
- LINC02798 (long independently transcribed non-coding RNA 2798)
- SP100 (SP100 nuclear body protein)
- LOC112694756 (uncharaterized LOC112694756)
- HDAC9 (histone deacetylase 9)
- RPS6 (ribosomal protein S6)
- TPT1 (tumor protein, translationally-controlled 1)
- TAX1BP1 (Tax1 binding protein 1)
- CDK6 (cyclin dependent kinase 6)
- PARP14 (poly(ADP-ribose) polymerase family member 14)
- TAS2R14 (taste 2 receptor member 14)
- RPL35A (ribosomal protein L35a)
- RPLP1 (ribosomal protein lateral stalk subunit P1)
- TMSB10 (thymosin beta 10)
- ENO1 (enolase 1)
- COMMD10 (COMM domain containing 10)
- RHOBTB3 (Rho related BTB domain containing 3)
- WNT2B (Wnt family member 2B)
- IFIH1 (interferon induced with helicase C domain 1)
- HMGA1 (high mobility group AT-hook 1)
- CTSD (cathepsin D)
- DST (dystonin)
- RPL34 (ribosomal protein L34)
- SOX6 (SRY-box transcription factor 6)
- BZW2 (basic leucine zipper and W2 domains 2)
- SCAPER (S-phase cyclin A associated protein in the ER)
- BLZF1 (basic leucine zipper nuclear factor 1)
- INTS6 (integrator complex subunit 6)
- GULP1 (GULP PTB domain containing engulfment adaptor 1)
- LDHA (lactate dehydrogenase A)
- SQSTM1 (sequestosome 1)
- RPL27A (ribosomal protein L27a)
- RPLP2 (ribosomal protein lateral stalk subunit P2)
- S100A9 (S100 calcium binding protein A9)
- POTEF (POTE ankyrin domain family member F)
- BICD1 (BICD cargo adaptor 1)
- RPL31 (ribosomal protein L31)
- RPS24 (ribosomal protein S24)
- CADM1 (cell adhesion molecule 1)
- LPP (LIM domain containing preferred translocation partner in lipoma)
- IFI16 (interferon gamma inducible protein 16)
- MACROD2 (mono-ADP ribosylhydrolase 2)
- TNRC6B (trinucleotide repeat containing adaptor 6B)
- AKAP9 (A-kinase anchoring protein 9)
- KLF6 (KLF transcription factor 6)
- SHISA5 (shisa family member 5)
- RPL37A (ribosomal protein L37a)
- NDRG1 (N-myc downstream regulated 1)
- SOX5 (SRY-box transcription factor 5)
- GNB1 (G protein subunit beta 1)
- FRMD4A (FERM domain containing 4A)
- MTHFD1L (methylenetetrahydrofolate dehydrogenase (NADP+ dependent) 1 like)
- CD55 (CD55 molecule (Cromer blood group))
- MT2A (metallothionein 2A)
- RPS13 (ribosomal protein S13)
- CD96 (CD96 molecule)
- DMXL1 (Dmx like 1)
- NRXN3 (neurexin 3)
- PIK3R3 (phosphoinositide-3-kinase regulatory subunit 3)
- PLSCR1 (phospholipid scramblase 1)
- RPS27A (ribosomal protein S27a)
- TP63 (tumor protein p63)
- IER3 (immediate early response 3)
- EGR1 (early growth response 1)
- IFI6 (interferon alpha inducible protein 6)
- MAML3 (mastermind like transcriptional coactivator 3)
- FBXL17 (F-box and leucine rich repeat protein 17)
- RABGAP1L (RAB GTPase activating protein 1 like)
- SLC38A2 (solute carrier family 38 member 2)
- TBCA (tubulin folding cofactor A)
- TIMP2 (TIMP metallopeptidase inhibitor 2)
- RAB7A (RAB7A, member RAS oncogene family)
- BPTF (bromodomain PHD finger transcription factor)
- RPS16 (ribosomal protein S16)
- DIAPH2 (diaphanous related formin 2)
- RPL37 (ribosomal protein L37)
- MAML2 (mastermind like transcriptional coactivator 2)
- RPL28 (ribosomal protein L28)
- PMP22 (peripheral myelin protein 22)
- RPS8 (ribosomal protein S8)
- TAPBP (TAP binding protein)
- EXOC4 (exocyst complex component 4)
- ASTN2 (astrotactin 2)
- ULK4 (unc-51 like kinase 4)
- ENO2 (enolase 2)
- DLG1 (discs large MAGUK scaffold protein 1)
- LRRC23 (leucine rich repeat containing 23)
